Gene list: CPC014 PHH 24H-hy-50878-10.0
Species: Homo sapiens
Database: Enrichr library LINCS L1000 Chem Pert
Set type: genes differentially expressed after treatment with a drug or compound
Resource: https://clue.io/

Up-regulated or higher (25):
FDFT1, TOP2A, FBP2, TRIM13, NXT1, HCG4B, ART3, SMNDC1, ADAMTS2, CASP6, EHMT1, EDN1, TIPARP, TNFRSF21, ANKRA2, CYP1A1, ZNF91, ZPBP, SPX, CCNA2, COPS8, APOC4, CLDN18, CCT8L2, H4C4

Down-regulated or lower (54):
ABAT, ADCK2, APMAP, APOOL, ATP5PF, CDC14B, CDH6, CLCNKB, COCH, COPS8, CYP2E1, CYSLTR2, DTNA, ENPP1, FGA, FZD2, GAPDH, HAVCR1, HLA-DRA, HSPA13, IFNW1, IGF2R, IGFALS, INO80B, IPO7,
ITCH, ITGA8, KIF18B, KLK13, KRT19P2, KRT31, L1CAM, LAMA4, LAPTM4A, LDLRAP1, LGMN, MEAK7, NPEPL1, NPR2, OR7C1, OSBPL7, POU3F2, PROM1, PTPRF, RPA1, RREB1, TM4SF1, TMEM156, TMEM230, TMPRSS3,
TOX4, VIPAS39, ZNF132, ZNF329
